Gene set: CFI
Species: Homo sapiens
Database: Harmonizome dataset LINCS L1000 CMAP CRISPR Knockout Consensus Signatures
Description: complement factor I. This gene encodes a serine proteinase that is essential for regulating the complement cascade. The encoded preproprotein is cleaved to produce both heavy and light chains, which are linked by disulfide bonds to form a heterodimeric glycoprotein. This heterodimer can cleave and inactivate the complement components C4b and C3b, and it prevents the assembly of the C3 and C5 convertase enzymes. Defects in this gene cause complement factor I deficiency, an autosomal recessive disease associated with a susceptibility to pyogenic infections. Mutations in this gene have been associated with a predisposition to atypical hemolytic uraemic syndrome, a disease characterized by acute renal failure, microangiopathic hemolytic anemia and thrombocytopenia. Primary glomerulonephritis with immmune deposits is another condition associated with mutation of this gene. [provided by RefSeq, Jul 2008] (NCBI Entrez Gene Database, 3426)
Link: https://ncbi.nlm.nih.gov/gene/3426
Set type: gene perturbation
Association: gene-gene associations by differential expression of gene A following perturbation of gene B
Measurement: gene expression by L1000 assay

Increased expression (250):
SSBP2 COG7 MME EIF2S3 WASHC4 CAPG FABP7 EIF5A PLIN3 DLST MAP7 ERAP2 PITX3 ANXA1 XPO7 LITAF TRMT2B CLDN10 CEBPA STOM BHLHE41 SCGB2A1 MAL ACTB CXCL12
GPM6B PADI2 EMX2 SPRR3 HSPB1 GLIPR1 FOLR1 KRT23 PODXL ATP5PD SLC17A5 NPM1 GATM SELENOT DDX11 ADA MEN1 UQCRH VIM SPINK2 DEFB1 DAZAP2 CA2 CLDN8 RHOH
NEBL MED6 STXBP2 ABHD17B CD59 TSPAN31 UQCRC2 ABCG2 CLCA4 DNTT CCNG1 TAGLN2 NPIPB3 B2M VLDLR NPR3 RBBP4 PDE4B ID4 DOK5 DAXX OXTR CARHSP1 TPM4 RBM34
ALAD BAX CLU ZNF652 AK4 SRPX2 ZMAT3 STAT3 CALB1 F3 ISG20 DNAJC7 ADAT1 STMN2 SET S100A7 RBMS1 GYPC PEG3 CHGB GAP43 PITX1 CTSS B3GALNT1 S100P
TRAM1 MKNK2 SELL SLC22A4 FABP5 TFAP2C LTA4H YIPF5 RPL14 OLR1 RSL1D1 GLTP BFAR RIOK3 TFF1 ARL6IP5 SRSF1 TANK CCNA1 SYT1 RCAN1 ASCL1 B3GNT2 RPP14 LMO2
GAS1 GATC TMED9 U2AF1 HILPDA XIC SH3YL1 MEIS1 ARPC3 IL10RB DPYD MCUB PTGES DIRAS3 FMO1 ADPRM MAGT1 ADAM10 CHMP1B GDE1 BMP7 HSP90AA1 MGLL COX6B1 GALNT12
LOX TLE4 HSPD1 RNF125 MAT2B TFPI NUDT21 CARMIL1 MRPS18B PSAT1 FXYD3 S100A10 ELOB EIF3I UBXN7 CASP2 PHACTR4 MYO1C GABRP DCTN4 COX4I1 EDN3 CRABP2 ESR1 GUCY2C
NKX2-1 NPHS2 SLC15A2 ABLIM1 ANXA2P2 CLTB RHOBTB3 LGALS1 ACP1 PRMT1 IRF1 BDH2 BEX1 CSRP3 ACOX2 KLK6 PPID ALDH5A1 ESRP1 QRSL1 TOX PLAGL1 USP7 SCNN1B RAD23B
CHST11 EREG RASSF2 LGALS13 CRABP1 LARS1 SFRP1 BSPRY LRRN3 PCDH9 RAB8B NDN TFDP1 KRT7 PELI2 H2AC6 BMP4 MRPL42 MRPL39 SEMA5A RMND1 RNFT1 MACIR ADD3 HSBP1
PDHB P2RX5 EXOC5 CYB5R2 DNASE2 PRPF4 CANX PDE8B TRIM16 UMOD EIF3K PSMB7 PLP1 MPPED2 FDX1 FGF9 SERPINE2 GLDC IL15 PBX1 CRYBG1 PAPPA ABHD5 BBOX1 GNA13

Decreased expression (249):
TIMP3, PTGS2, ARPP19, C1QB, CXCL9, XCL1, CD163, GEM, CXCL13, DEGS1, HMGCS1, SMTN, SLC38A1, SERPINF1, APOD, RPS4Y1, C1QA, SFTPB, ADGRF5, CCL19, TPSAB1, OSBPL10, ELOVL5, VEGFA, TARDBP,
VWF, LPCAT1, SYNM, IGFBP1, CCND2, PTP4A3, NXN, ADO, LTBP2, REC8, GPX3, PLXNA1, PLXNB2, AKR1C2, ZMIZ1, KIF5B, DDAH1, MAFB, COL9A2, RTN1, FASN, TGFBI, BCHE, CXCL10, STK26,
UCP2, ST18, SDC3, NMU, AKR1C1, SKIC2, THAP12, CCL4, EIF1AY, FCER1G, BGN, DUSP2, APOLD1, KDM5D, IRS1, MRPL12, JAG1, ELN, DLGAP4, IL10RA, FGG, VCAM1, RERE, SPATA20, RHOB,
HMGN3, GZMA, PCP4, CP, MPRIP, MET, GZMB, CD93, PGGHG, CLEC10A, FGL2, PRF1, TMSB15A, APMAP, PLN, ZBTB18, AOC3, TXLNA, SOCS1, CPB1, CD8A, COL16A1, ASNS, CLEC3B, TM7SF2,
PLA1A, MXRA7, SLC20A1, MX1, NUMA1, ATP1B1, STAB1, TYMP, RIN2, NADK, DYNLL1, TNFRSF25, GCLC, CREB3L2, RCAN2, ASPN, EGR2, IDO1, GPX2, ACACA, RNASE1, SFN, CXCL11, CST3, A2M,
UBR4, AGR2, KLHL21, PDLIM5, GRAMD4, PMM2, ODC1, UAP1, MARCHF1, PKP4, CIT, PAN2, KIF18B, EFHD2, TGFB1, C4BPA, IL2RB, GZMK, MS4A6A, NAV2, EMILIN1, TRIO, ABCC3, ARAP1, RANBP2,
C11orf24, SLC4A2, DYSF, EXT1, LY6E, HSPG2, STUB1, CD320, KIAA0930, WWC3, MICALL2, ZNF395, KEAP1, MAN2C1, KLF13, PNN, RAPSN, DNMT1, CCL21, RACGAP1, CD209, ZBTB16, SMAD7, CLCN4, LGALS2,
FCGR2B, PLAAT1, CTSH, ZSWIM8, HAUS3, RASL12, TNK2, SPRED2, SUPV3L1, DMBT1, ACSL3, DVL1, JMJD6, CCL20, PMP22, LRP8, ARID1A, CNPY3, AKAP9, TBC1D9, DGKD, DPT, ANXA4, SLIT2, COL6A2,
CBX6, NVL, NSMF, MAD1L1, SLC19A2, LAMB3, ALOX5, SLCO4A1, ELAC2, ARMCX6, DGS2, CUX2, TSC2, SFTPA2, WIZ, ARHGAP1, NEO1, TBC1D16, CCNL2, TAX1BP3, NR4A2, RAMP1, ISG15, CHERP, CADM1,
NKG7, VASH1, MAOA, SETBP1, MEOX1, MAD2L1, ATF7IP, PAEP, PLK1, PLEC, EHBP1L1, FSCN1, EIF3B, ARID4B, MICAL2, PIP, WDR7, PSMD2, INTS1, TMEM135, GTSE1, KIF14, EPS8, TES
